# BB-41-XE67_0.01uM

Organism: Homo sapiens
Source: Harmonizome dataset NIBR DRUG-seq U2OS MoA Box Gene Expression Profiles
Set type: drug perturbation
Association: gene-drug perturbation associations by differential expression of gene following drug perturbation
Measurement: gene expression by RNA-seq

Dose=0.01uM, (3R)-3-[6-(2-fluoro-4-methylphenyl)pyridazin-3-yl]oxy-1-azabicyclo[2.2.2]octane, Nicotinic alpha7 Agonists targeting CHRNA7 (Novartis, 50914969)

Increased expression (31):
GAPDH MYL6 RPS16 RPS3 DAD1 RPLP0 MYL2 TPM2 RPS5 RPS18 EIF5AL1 FN3K HHATL KRT17 PPIH HMGA1 TUFM RPL37A TRAP1 PPDPF DPM3 BOP1 NHP2 KEAP1 TRMT112
PFDN6 SEC61A1 SNRPB SNX8 ECI1 MRPL52

Decreased expression (39):
- TOP1 (DNA topoisomerase I)
- GGH (gamma-glutamyl hydrolase)
- EID1 (EP300 interacting inhibitor of differentiation 1)
- SPARC (secreted protein acidic and cysteine rich)
- MSMO1 (methylsterol monooxygenase 1)
- TP53INP1 (tumor protein p53 inducible nuclear protein 1)
- CLPTM1L (CLPTM1 like)
- VAMP7 (vesicle associated membrane protein 7)
- RAN (RAN, member RAS oncogene family)
- STK17A (serine/threonine kinase 17a)
- MLLT10 (MLLT10 histone lysine methyltransferase DOT1L cofactor)
- PGK1 (phosphoglycerate kinase 1)
- STARD7 (StAR related lipid transfer domain containing 7)
- EIF4G2 (eukaryotic translation initiation factor 4 gamma 2)
- STMN1 (stathmin 1)
- TPT1 (tumor protein, translationally-controlled 1)
- SNX6 (sorting nexin 6)
- ANLN (anillin, actin binding protein)
- FDFT1 (farnesyl-diphosphate farnesyltransferase 1)
- SRSF3 (serine and arginine rich splicing factor 3)
- HOXB7 (homeobox B7)
- CLTC (clathrin heavy chain)
- RPL9 (ribosomal protein L9)
- PILRA (paired immunoglobin like type 2 receptor alpha)
- KCTD6 (potassium channel tetramerization domain containing 6)
- NXPE3 (neurexophilin and PC-esterase domain family member 3)
- QRICH1 (glutamine rich 1)
- FAM53C (family with sequence similarity 53 member C)
- GXYLT2 (glucoside xylosyltransferase 2)
- KTN1 (kinectin 1)
- CENPVL3 (centromere protein V like 3)
- FAM20B (FAM20B glycosaminoglycan xylosylkinase)
- SNX5 (sorting nexin 5)
- RPS27A (ribosomal protein S27a)
- PSIP1 (PC4 and SRSF1 interacting protein 1)
- CALM1 (calmodulin 1)
- TMEM200C (transmembrane protein 200C)
- CTNNA1 (catenin alpha 1)
- SEPTIN8 (septin 8)

Link: https://pubchem.ncbi.nlm.nih.gov/compound/50914969
